MYC HYPERACTIVE HMEC HUMAN GSE66182 RNASEQ UP
Homo sapiens, ChEA3 benchmark signatures

Content: genes that go up after a single transcription factor is knocked out, knocked down or overexpressed (GEO study)

Genes (201):
KRT7, TCF20, MYCBP2, EIF3C, TSR1, CKAP5, PSMG1, ZBTB44, LIMK2, DHCR7, SERBP1, OGT, MDM2, RUVBL1, ITPRIPL2, SLC39A6, SLC22A5, BLTP2, FGD4, ECPAS, FABP5P11, NOLC1, FLNB, PRPF8, DDX24,
RUVBL2, PAICS, HACD3, FLNA, TCP1, PLCG2, BLMH, ACLY, CCDC25, CCND2, NDC1, SORD2P, ZNF664, PRPF40A, HUWE1, TFRC, TUFM, SSB, VPS13C, TSPYL1, GLS2, RBBP8, HSPD1, HDGF, KDM1A,
YBX3, MT1E, PRKDC, KCTD12, MDN1, POLR1G, COL16A1, MYH9, PPM1G, NDUFA10, EML4, POLR3G, PLEC, SDHA, UBC, HSP90AB1, TTC3, CERS6, DDX10, PTPN13, SHC1, NOP14, EIF4G1, PTMA, LARS1,
AATF, PITRM1, SFPQ, TXLNG, TASOR2, DDB1, RBM26, CARNMT1, POLR1E, LARP1, PDCD2, EI24, CDC123, PDS5A, AHCTF1, VPS13A, LETM1, TEX2, BRD2, MTIF2, AFG3L2, RBM25, BCCIP, ELK4, YBX1,
SLC7A2, EMC1, EFTUD2, IMPDH2, STYX, DPYSL3, RPS19, OXCT1, DYNC2H1, RSL1D1, ZHX1, MTHFD1L, MT-CO1, COL17A1, TIMP3, HOMER1, TMEM33, GPD1L, MT2A, TERT, HEATR1, EBNA1BP2, C1QBP, RCC2, DDI2,
NSUN2, BZW2, H2AC18, PDCD11, NRSN1, NUCLEOLIN, SORD, DDX46, TXNRD1, TOP2B, TBC1D4, TSPYL2, PRRC2C, ACACA, SACS, STOM, CNBP, IARS1, XPO6, AHNAK, TP53I3, FAM3C, HYOU1, PTPN11, KTN1,
ASCC3, PKP4, SLC25A23, SLC25A21, SLC5A3, TPM2, LTA4H, RALBP1, SUPT16H, INPP5D, GRN, PYGL, PARP1, GCN1, GIT1, TSC22D3, PIK3R3, GBE1, FTL, RANBP2, DESI1, CNOT1, HDLBP, XPOT, PHB2,
CHD4, PEBP1, KARS1, IPO7, GOLGB1, EEF2, RBM28, NOTCH2, CLUH, NEFL, SEC31A, SMARCA4, EPRS1, FAM120A, MACF1, DHCR24, SSRP1, HSPA4L, CFAP97, NSD1, SLC6A15, EIF3B, GNPDA1, OSBPL1A, CSE1L,
HMGA1
